Organism: Homo sapiens
Source: Harmonizome dataset Tahoe Therapeutics Tahoe 100M Perturbation Atlas
Set type: drug perturbation
Association: gene-drug perturbation associations by differential expression of gene following drug perturbation
Measurement: gene expression by RNA-seq

Increased expression (100):
MCL1, IGFBP3, GPRC5A, GRAMD1B, EPB41L3, GDA, PTPN12, HLA-A, PCBP2, FLNB, FN1, MSN, RASSF8, COL4A6, FMNL2, FNDC3B, ATP2B1, HERC4, SRRM2, TBXT, SLC2A3, AKAP13, KMT2E, TBC1D8, SMOC1,
AUTS2, EZR, P4HB, RPS6, DOCK5, BNIP3, SAMD4A, TNFAIP3, SPOCK1, DOCK4, NCOR2, PITPNC1, B2M, APLP2, EIF1, AGAP1, TMX4, MGAT5, ESYT2, LAMA5, HNRNPA1, VMP1, VIM, TRIO, MT2A,
KDM6A, ADAMTS6, LRRFIP1, TXNIP, CRIM1, ECPAS, ANKRD11, HIVEP2, DNER, RPS12, CD109, TPM3, RNF145, CTSL, PRRC2C, PGK1, RPS23, RPL3, CTBP2, MGST1, NIPA1, HNRNPU, RPL21, ITGA5, ENO2,
EEF1A1, MAML3, LIMCH1, NR3C1, MACF1, ASTN2, KTN1, FAM13A, MAFK, HLA-B, POTEF, RERE, RPS13, PPFIBP1, TNIP1, SLCO4A1, HDAC4, ABL1, MEF2D, MTR, N4BP2L2, DHFR, ANP32B, STC1, PLEC

Decreased expression (100):
HSPA5, PDE4D, CD55, HSP90B1, NALF1, NCOA7, TFPI2, ASPH, GNAS, CXCL8, RPS24, PDE10A, VCL, NRCAM, CANX, PDE3A, HSPD1, MDM2, SMYD3, DPP10, CDH11, COL5A2, PRKN, TM4SF1, MYOF,
SLC7A2, GAPDH, MORF4L2, ARF1, CYP1B1, VDAC1, PCBP3, ENO1, TXNRD1, DDX5, P3H2, PLEKHA5, SEMA3A, ATP1B3, ARL6IP1, PJA2, TAF1D, PSD3, HSP90AB1, SLC7A11, NAP1L1, QPCT, IFIT3, LMAN1, AKR1C1,
LSAMP, TNPO1, LDHA, ATAD1, CACNA2D3, RPL38, CTSC, PRKD3, YWHAE, RHOB, SCN3A, IARS1, AP3B1, SLC2A13, HDLBP, EPHA4, HSP90AA1, HNRNPA2B1, SLC16A6, CUL4B, SRGN, ADGRB3, SLC25A37, RPL6, UGDH,
IER3, RRBP1, CSE1L, BZW1, RPS27A, KDM3A, CADM2, CALM2, SPAG9, ZC3HAV1, HMGB1, PM20D1, TFPI, ABCC2, RGS2, MKI67, KPNB1, SERBP1, NUCKS1, RBM39, AGTPBP1, CALM1, ZNF804A, RPLP0, IFIH1

Gene list: Berbamine_NCI-H460
Berbamine perturbation in NCI-H460 cell line (Tahoe Therapeutics)
